Organism: Homo sapiens
Source: Enrichr library RNAseq Automatic GEO Signatures Human
Set type: genes differentially expressed between conditions of a GEO RNA-seq study

Up-regulated or higher (249):
AC096949.1, ADAMTS3, AIDA, AK5, AKAP13, AL135787.1, ALG10, ALG10B, AMOT, ANKRD30BL, APC2, ARID2, ASCC3, ATAD2, ATP11C, ATP2B1, ATP7A, BAMBI, BDP1, BMP2K, BMPR2, BRCA2, BRINP1, CAD, CAMK2D,
CCDC141, CD276, CDYL2, CH507-254M2.6, CHRNA5, CITED2, CKAP4, CLEC7A, COL4A5, CRACD, CREBBP, CREBZF, CRYBG3, CYP11A1, DAPK1, DEPDC1, DMXL1, DNAH5, DNAJC3, DOCK7, DPY19L1, DSP, DUSP2, E2F1, E2F7,
EDEM3, EEA1, EFNB2, EGFR, EPHA3, EPHA5, EPHA6, EPHB4, ERAP1, ESPL1, FAM135A, FAM13B, FAM171A1, FAT1, FGD4, FIGNL1, FN1, FRAS1, FRY, FRYL, FZD1, GALNT4, GCG, GEN1, GNS,
GPC6, GPER1, GPR158, GPR37, GREB1L, GRIN3A, H4C16, HACD2, HMGCR, HS3ST1, ID1, ID3, ID4, IGF1R, IL17RA, IL6ST, IRS1, ITGAV, KANK2, KCNN2, KIF2A, KITLG, KNL1, LAMC1, LEMD3,
LGR4, LIFR, LMBRD2, LNPEP, LOX, LPCAT1, LPL, LRBA, LRP6, LRRN1, MALT1, MAN1A1, MAN2A1, MANEA, MCM8, MDC1, MEGF8, MFAP3, MFSD2A, MIS18BP1, MKI67, MMD, MMS22L, MTND1P23, MTND2P28,
MTRNR2L10, MTRNR2L4, MTRNR2L6, MTRNR2L8, NCAPD3, NDC1, NECTIN3, NEMP1, NEO1, NOTCH1, NR3C2, NRP1, NRXN3, NSD2, OSBPL8, PCGF5, PDE3B, PDS5B, PEG10, PGC, PHACTR2, PIGK, PIGW, PLAGL1, PLK2,
PLXDC2, POLQ, POMK, PRKCA, PRRG4, PSD4, PTAR1, PTGFR, PTPN14, PTPRG, PTPRK, PTPRM, PYGO1, RANBP2, RASSF8, RBL1, RECQL4, RGS4, RHOU, RIF1, ROBO1, ROR1, RP11-777B9.5, S1PR3, SECISBP2L,
SELENOI, SEMA3C, SERPINE2, SGMS2, SKIL, SLC12A2, SLC12A7, SLC16A7, SLC26A2, SLC30A1, SLC30A6, SLC35B4, SLC35F5, SLC36A1, SLC38A2, SLC39A14, SLC4A4, SLC4A7, SLC5A3, SLC6A6, SLC71A1, SLC7A2, SLX1B, SMAD6, SMCHD1,
SMCR8, SMG1P3, SORL1, SORT1, SP8, SPAG17, SPEN, SPRY1, STC1, SUSD5, SYNM, SYTL2, TCF4, TEAD1, TFRC, THBS1, TICRR, TMEM131, TMEM168, TMEM184C, TMEM185B, TMEM47, TMTC3, TMX1, TNPO1,
TOR1AIP1, TRIB2, TRIM2, TRIM49D1, TRIO, TRPM8, TRPS1, TUT7, TXNDC16, URB2, USP37, UTP20, UTRN, WASF1, WDR7, WNK3, ZBTB10, ZDHHC20, ZFHX4, ZFX, ZNF367, ZNF678, ZNF704, ZNF714

Down-regulated or lower (250):
BTG3, GAGE1, SH3BGRL3, CHCHD10, PSMB3, VPS28, DDC, BOLA2B, DNAJC19, RP11-903H12.5, FBXL16, CH507-9B2.3, GSTA1, KRT10, CIAO2B, CEBPB, RP11-234B24.6, FUT3, TRIB3, COX7A2, ATP5MC2, MYL12B, NUDT8, MYBPC1, SAT1,
UQCRQ, ALKBH7, PROSER2, NDUFB4, ARPC3, SORBS3, RNF181, CDC42EP1, EIF4EBP1, RP11-326A19.5, RRAS, DLL3, LACTB2, NME1-NME2, RNF187, JOSD2, HSPB1, WBP2, TEX19, HSPB8, CALCOCO2, UQCR11, POLD4, DUX4L17, ATF3,
RPL26L1, LMO4, MICOS13, DBNDD1, MGMT, TOMM7, TSTD1, NSMCE1, HMGCS2, MVB12A, DHPS, RCN3, TMEM147, POLR3GL, PDK2, PSME1, GSN, METRNL, RAB25, CBX4, TMEM258, NOVA1, PHGDH, SLC39A4, GAGE2A,
MAP1LC3B, AGPAT2, DUX4L19, DTD1, ATP5F1D, MRPS35, MACROD1, LY6E, ARPIN-AP3S2, DUSP8, TMEM134, CHAC1, BLVRB, ALDH3B2, NDUFA1, NFKB2, MRPL40, GTPBP2, HGD, COX6B1, ABHD14B, ALS2CL, PTPN6, BICDL2, HES4,
BTNL9, PRR36, MRPL22, ATP5MF, CHMP2A, BLVRA, DUX4L26, ZSCAN18, C11orf68, GOT1, SEPTIN5, PRR7, COL16A1, ARL2, PLAAT3, ATP5PO, GPCPD1, MIF, STYXL1, COX5B, PTRH1, MT2A, PPM1M, PSMB6, BCAT2,
EDF1, GAGE12F, AIP, NUPR1, RAB3A, HMGN5, NDUFA7, TXNIP, UBL5, RPS28P7, MT1X, S100P, RABAC1, RBCK1, GAGE12G, PCK2, SLC22A3, PLEKHB1, BEX2, RTN4RL2, BUD31, TWF2, C19orf53, BLOC1S1, SNRPD2,
DUX4L34, ECH1, ROCK1P1, TYMP, JDP2, CT476828.20, DNPH1, YPEL5, SOX8, HDDC3, PDLIM1, ZNF524, CTH, GGCT, SEC61B, DDIT4, FDXR, RSL24D1, TMEM52, ASS1, HAGH, SLC67A1, COX7C, COPE, ATP5F1E,
ISCU, GSS, MMP24OS, PHLDA2, RP11-641D5.1, LRG1, PPP1R11, NME3, PRDX5, TRAPPC5, ARHGEF2, UQCRH, COXFA4, COX7B, PEMT, NPM3, PRAC1, COX6C, MRPL28, NUDT2, HINT2, C1orf115, RPL10L, TRAPPC1, NXPH4,
GABBR1, EIF4EBP3, ASNS, PFDN2, UQCR10, ELL3, TXNDC17, GMPPA, PCBD1, GABARAP, FLYWCH2, RPS29, NDUFAF3, CSTA, ATP5MK, NDUFA13, PSAT1, SLC39A13, JUND, ROMO1, MORN4, THYN1, TMEM141, GLYATL1, CLPP,
CIB1, S100A11, CAPN5, PIR, ALDH2, B3GAT3, MB, NAA20, STAP2, SARS1, REEP6, GARS1, AP2S1, NDUFA3, ATP5PD, PDZK1IP1, ECI2, MGLL, NDUFS5, NDUFA12, ATP6V1F, HMGCL, CYSTM1, ELOB, BEST1

Set: Whsc1 Nsd2 Immune Infiltration GSE153333 1
Study: GSE153333
